Organism: Homo sapiens
Source: Harmonizome dataset LINCS L1000 CMAP Chemical Perturbation Consensus Signatures
Set type: small molecule perturbation
Association: gene-small molecule associations by differential expression of gene following small molecule perturbation
Measurement: gene expression by L1000 assay

Increased expression (241):
BPHL, PDHX, SREBF1, MT1HL1, NEFH, SRY, LSP1, POLR2F, DUSP21, LIMK2, BZW2, RARA, EXOSC9, NAALAD2, INSL3, SNCG, RASGRP2, NR1H2, MT1H, DRG2, RPS9, TSPAN15, SLC50A1, MECR, ACOT8,
GCAT, TES, NPTXR, SNN, MAGEA11, ADSL, CDKN3, INHBB, LILRP2, GET3, VIPR1, ERI3, ARRB2, SLC9A3, CTAG2, MAGEA1, HESX1, SNTG2, CHPT1, S1PR4, TXNL4B, AP4S1, CYB561, PCDH1, ASIP,
TNFRSF4, SHH, TDRD1, PMS2P4, PITPNB, ZNF350, LTBP4, EIF2B3, BTNL8, CDKN1C, CXCR5, RFPL1S, NREP, GRTP1, TNFRSF8, PIWIL2, MT1G, REM1, ERGIC2, MRPS18A, SLC35A5, LRP1B, SMAD3, MRPL2, CHPF,
VENTX, ADGRE1, CTDSP2, VNN2, SEMA6B, CRYBB1, CHRM3, CCAR2, ANGPT1, B4GAT1, EDN2, IMPG2, ETFB, GNS, ITPK1, CADM4, CAMK4, ZNF614, HILPDA, BIRC5, DNAL4, MT1F, KLHDC8A, FCMR, CA5BP1,
MSC, TRNAU1AP, GSDMD, PLP1, MLLT1, STXBP5L, ADGRB2, MRPS7, KLHL1, IL12A, VGLL1, ARHGAP4, UTF1, NOVA2, KLHDC3, C1QBP, COL19A1, CDR2L, EMC9, TTLL12, SIRPG, BCAS3, DDX51, BFSP1, ATP5PB,
FXYD7, SLC12A5, NCBP2, NVL, GATA4, STAT3, RBFOX1, RIOX2, GRAP2, CR2, FOXB1, GCNT4, PDZD2, MRPL41, DENND5B, ENTPD5, TRAF3IP3, AFP, CBLIF, LPAR4, FGF8, CDHR5, MT1E, ZSCAN2, MTERF4,
ZMAT5, CAPN5, SI, KHK, PDCD1, PPCS, AANAT, RAB4B, TTTY15, FFAR3, CTSF, SCARB1, RBX1, DKK2, TTC1, NRG2, FABP5, CYP17A1, NAALADL1, RPP40, CHST7, LSAMP, UXS1, OR10C1, MRPS10,
CNPY3, SSBP2, OR2J2, CORO2A, ATRNL1, CRYGC, PRPH2, SOX3, KDM6B, ERC2, TOMM22, ARHGAP35, CD28, MKKS, CFDP1, BCAP29, AVPR2, NEUROG2, ADISSP, HOXA4, SLC4A3, RAB40C, FLT3LG, TWIST1, PNLIPRP2,
NPFFR1, CHKB, CBARP, DMC1, POU5F1B, TAF1B, ANXA9, LRRN3, PPP2R1A, ELOVL4, LMO1, LAGE3, TLX2, TREH, FUT1, ZNF821, ERVMER34-1, CLEC2D, PAK1IP1, DDT, HUS1, MAP3K3, SOX18, CALB2, ABCA8,
DRG1, CIB2, TLX3, TAF1C, AP2S1, PPP1R2C, ABCG2, PCSK5, TENM1, TUBA3D, OSGEP, FOXL2, HMGCL, LMBR1L, GRIK5, MAP3K12

Decreased expression (204):
FCHSD2, LGR5, DUSP4, MED17, FARP1, GM2A, WEE1, ABCC5, LYN, FYCO1, PAPPA2, GRIA2, SEC24B, ARHGEF12, FMOD, USP47, RAB27A, IKBKB, CREBBP, INTS9, PHF8, CSNK2A2, TCIM, RAI14, MCF2L,
PPP2R3A, TAF1D, PDE4A, HEXIM1, NUP98, USP12P1, RNF111, CHD7, SLCO2B1, TRIP11, SMARCA4, CYFIP1, TNKS, SHANK2, TRIM13, RRN3, TMCC1, ITGAM, MOXD1, MET, IQCK, SLC38A10, PPP1R3C, SMAD7, ACVR2B,
DHX8, HLA-DQA1, BMI1, MYCBP2, TBC1D12, CDCP1, SETD2, EPHA2, DYNC1H1, FCER1A, ZSCAN32, ARHGEF5, SLAMF8, ATP2C1, WDFY3, LAD1, STAU1, GATA2, BRD3, ZNF274, C9orf78, FBXO42, ATF7IP, NT5E, CD163,
SLC2A9, MFHAS1, FAT1, MXRA5, PRSS23, GK3, HLA-DQB2, PTEN, RAP2B, SALL1, ATXN8OS, NPRL2, LAMP3, CPD, PDXDC1, CISH, MMP13, ESRP2, CDK13, ITGBL1, PDE4DIP, TOX3, IL13RA1, RNF128, NPC1,
RCL1, TRRAP, SORBS2, STAM, PTGDR, ELMO3, TMEM51, SRPK1, PLCH1, SLTM, MMP1, PPP2R2A, IRS1, RNF123, THBD, NIBAN1, ITGB1, ALOX5, CAMSAP1, PRY, CEACAM6, SEC16A, KCTD14, SLCO2A1, YTHDF2,
SELP, PARP8, YAP1, HERC2, MCM3AP, RUNX1, GSPT1, RANBP2, UBE2A, GOLIM4, IL17RB, PELO, DGLUCY, CBFB, GCLM, MCTP2, GSPT2, DIP2C, STC1, LRP2BP, CD84, AP3D1, IRF6, FGD6, TRIP12,
CEL, SLC16A6, NEDD4L, GMEB2, PAX8, LIG4, DRAP1, TERF2, CEP170, FNDC3A, TFF3, CDK8, ST6GALNAC2, RNF6, PCTP, SMAD2, ITGA2, LAMB3, SEMA4A, BAMBI, SIAH2, PANX1, MTDH, TRIM66, KANK1,
REN, CDK2, SOCS6, C2CD2, KPNA3, MED4, AGTR2, ANKRD17, EGOT, CAPN1, USP20, WDR19, NCOA6, CCP110, SETX, PARD3, MMP12, NME5, KLHL21, OSBPL11, NEIL1, ABCB6, SUGP2, SMG8, MAP3K5,
CASK, C4BPA, SETD4, IPO13

Gene list: BRD-K25187028
